# CRCGN014_HEPG2_3H:L23

Organism: Homo sapiens
Source: Harmonizome dataset Carcinogenome Chemical Perturbation Carcinogenicity Signatures
Set type: small molecule perturbation
Association: gene-small molecule perturbation associations by differential expression of gene following small molecule perturbation
Measurement: gene expression by L1000 assay

UnTrt perturbation at 3 h in HEPG2 (Carcinogenome)

Increased expression (24):
CIAO3, NR3C1, PRR15L, ABCC5, INPP4B, PPARG, UBQLN2, EPN2, SFTPB, RPP38, NUDT9, ABHD6, CCL2, DYNLT3, CNPY3, TLR4, KIF14, MSRA, MOK, RPS6KA1, PLSCR3, ZNF589, SNAP25, KRI1

Decreased expression (27):
- CCNB2 (cyclin B2)
- TLCD3A (TLC domain containing 3A)
- CNDP2 (carnosine dipeptidase 2)
- SCAND1 (SCAN domain containing 1)
- VAT1 (vesicle amine transport 1)
- TRIB3 (tribbles pseudokinase 3)
- SLC7A5 (solute carrier family 7 member 5)
- ST6GALNAC2 (ST6 N-acetylgalactosaminide alpha-2,6-sialyltransferase 2)
- IARS2 (isoleucyl-tRNA synthetase 2, mitochondrial)
- BPHL (biphenyl hydrolase like)
- TUBB6 (tubulin beta 6 class V)
- KDM3A (lysine demethylase 3A)
- CDC20 (cell division cycle 20)
- MAPK13 (mitogen-activated protein kinase 13)
- DNAJA3 (DnaJ heat shock protein family (Hsp40) member A3)
- FAIM (Fas apoptotic inhibitory molecule)
- PRPF4 (pre-mRNA splicing tri-snRNP complex factor PRPF4)
- ZNF586 (zinc finger protein 586)
- GOLT1B (golgi transport 1B)
- UGDH (UDP-glucose 6-dehydrogenase)
- GMPR (guanosine monophosphate reductase)
- RALA (RAS like proto-oncogene A)
- NFKBIA (NFKB inhibitor alpha)
- HAT1 (histone acetyltransferase 1)
- MCOLN3 (mucolipin TRP cation channel 3)
- RAB38 (RAB38, member RAS oncogene family)
- TTC13 (tetratricopeptide repeat domain 13)
